Tirabrutinib (hydrochloride)_NCI-H460
Homo sapiens, Harmonizome dataset Tahoe Therapeutics Tahoe 100M Perturbation Atlas

Tirabrutinib (hydrochloride) perturbation in NCI-H460 cell line (Tahoe Therapeutics)

Set type: drug perturbation
Association: gene-drug perturbation associations by differential expression of gene following drug perturbation
Measurement: gene expression by RNA-seq

Increased expression (100):
HSP90B1 FN1 HSPA5 EEF2 CD55 PTMA TPT1 HSP90AB1 VIM CANX MCL1 SLC2A3 ABL2 ERO1A SPAG9 SOD2 RPS6 HERC4 EIF1 FTH1 GAPDH GOLGA4 TM4SF1 NAP1L1 B2M
STC1 EZR SFTPA2 PRRC2C NDRG1 SCD RPS4X GBE1 HSPA9 HLA-A DDIT4 P4HA1 GARS1 TNFAIP3 NPM1 P4HB RPL19 RPS12 INHBA CD44 NAMPT ANXA1 PGK1 GPRC5A EIF3A
BZW1 RPL12 ATP1B3 HLA-B BNIP3L IL6 FLNB SQSTM1 PDIA6 RPL37A FMNL2 KMT2E RAB7A RABGEF1 NUP58 TNIP1 TAF1D WDR43 PPP1R15A WARS1 IGFBP3 RPL31 ELL2 COPA KDM3A
ERRFI1 BHLHE40 ARIH1 RPS8 ITPRID2 MXI1 FNIP1 HNRNPU CALR CTBP2 PDIA3 STC2 EIF4A2 NBEAL1 AKAP12 RPL11 CRIM1 TPM3 GFPT1 WDR45B UBC DUSP5 YBX3 RIOK3 RPS23

Decreased expression (100):
PDE4D, CDH11, EFNA5, COL5A2, PSD3, NRCAM, ASPH, NALF1, COL8A1, PDE10A, SEMA3A, PCBP3, SPOCK1, PM20D1, PLCB1, GDA, PDLIM5, DST, SLC7A11, NPAS2, SMYD3, COL4A5, DOCK4, GRAMD1B, CTSC,
TXNRD1, SLC39A8, NEK7, RTN1, DCBLD2, SLC7A2, PRKN, SLC2A13, PLEKHA5, TNPO1, AP1S3, COL4A6, GPRIN3, ADAMTS6, PALLD, ATXN1, P3H2, NHSL1, VCL, FNDC3B, ABCC2, PTGR1, GLIS3, DISP1, AOPEP,
BCAR3, EPB41L3, PBX1, SLF1, ASPM, CSGALNACT1, ARHGAP29, CDC42BPA, WWTR1, TFPI, BDNF, EPHA4, ALPK2, DPYD, TUSC3, NCOA7, TNFRSF19, CENPF, ANK3, PRKD3, PRKACB, PRKAA2, RNF19A, NHS, MYOF,
SLC20A1, POLR2A, EVA1C, MAML3, ADGRB3, SNCA, NFE2L2, BCAS3, PTPN12, GPAT3, GNGT1, AGFG1, CYP1B1, TGFB2, RABGAP1L, METTL15, DCLK2, MEF2C, MFF, ANTXR1, WDFY2, RPH3AL, GPC6, CD109, SPTBN1
